# IGF1 OE human GSE7561 sample 565

Organism: Homo sapiens
Source: Enrichr library Gene Perturbations from GEO
Set type: genes differentially expressed after knockdown, knockout, mutation or overexpression of the named gene
Resource: http://www.ncbi.nlm.nih.gov/geo/

Up-regulated or higher (296):
AARS1, ABHD11, ACAT1, ACKR3, ACTG1, ADIPOR2, ADSL, AMOTL2, ANXA2, ANXA2P2, ANXA3, ANXA4, APEX1, APH1A, ARL5A, ARPC2, ATF4, ATP1A1, ATP1B1, ATP5ME, BCAP31, BCAS3, BMP7, BOLA2, BTG1,
C19orf53, CADM1, CAMLG, CAPN2, CAPNS1, CBX6, CCND1, CCNI, CD24, CD63, CD81, CDIPT, CEBPB, CLDN3, CLDN7, CLNS1A, CNIH1, CNIH4, CNPY2, COA4, COX5A, CRIP2, CSNK2B, CSTB, CUTA,
DBNDD2, DCTD, DCTPP1, DDX21, DDX5, DENND10, DENR, DKC1, DNPEP, DPM3, DRAM1, EDF1, EEF1A2, EFNA1, EGR1, EGR3, EIF3B, EIF3CL, EIF3D, EIF3G, EIF4A2, EIF4A3, EPCAM, ESD, ESYT1,
EVL, EYA2, F8A1, FIS1, FTL, GABARAP, GARS1, GCSHP5, GNG10, GNG5, GNL3, GSTM3, GSTO1, GUSB, H2AC19, H3P6, HDHD5, HEXB, HNRNPAB, HSPE1, IER5, IFITM2, IFITM3, IGBP1, IMP4,
INPP4B, IRAK1, JTB, KLF10, KRT18, KRT19, KRT8, KTN1, LAMTOR5, LCMT1, LDOC1, LGALS3, LOC100507328, LPCAT1, LRP10, LSM7, LY6E, MAGED2, MARCKSL1, MAT2A, MATN2, MEAF6, METTL1, MGMT, MRPL15,
MRPL24, MRPL3, MRPS18B, MXI1, MYC, MYG1, MYL12A, MYL12B, MYL6B, MYO1B, NACA4P, NDUFS5, NDUFS6, NHP2, NINJ1, NIP7, NME1-NME2, NOP53, NPDC1, NR2F2, NSA2, NUPR1, NXT1, ODC1, OLA1,
ORMDL2, PAWR, PBX1, PCBP1, PDXK, PERP, PFDN5, PFKP, PHLDA2, PLP2, PLSCR3, PMEPA1, POLR1D, POLR2L, PPA1, PPP1R14B, PPP4C, PPT1, PRDX4, PRPF19, PRPF40A, PRR7, PTP4A2, PTRH2, PUS7,
PWP1, PYCARD, PYGL, QARS, RAB25, RABAC1, RHOC, RNF187, RPL10A, RPL12, RPL18, RPL19, RPL21, RPL27, RPL30, RPL32, RPL35, RPL36, RPL36A, RPL37, RPL41, RPL5, RPL7A, RPLP1, RPS11,
RPS13, RPS16, RPS18, RPS20, RPS23, RPS27, RPS28, RPS29, RPS4X, RPS8, RRS1, RTN4, RTRAF, RUFY1, S100A10, S100A11, SARS1, SAT1, SCUBE2, SEC61B, SEH1L, SET, SH3BP4, SH3YL1, SINHCAF,
SLBP, SLC12A7, SLC25A6, SLC2A4RG, SLC38A1, SLC39A4, SLC3A2, SLC41A3, SLC50A1, SLC7A5, SLIRP, SMYD3, SNHG32, SNU13, SPATA2L, SPCS1, SPIN1, SRI, SRRM2, STC2, STUB1, SYNGR2, TARS1, TAX1BP3, TBCA,
TBCB, TCEA2, TCEAL4, TCFL5, TFF3, TFRC, THOC7, TIMM9, TIMP1, TMED3, TMEM123, TMEM147, TMEM258, TMSB4X, TNFRSF12A, TNFRSF21, TOMM20, TOMM6, TOMM7, TPT1, TRAP1, TRAPPC2L, TRAPPC6A, TRIB1, TRIB3,
TTC3, TXNL1, UBA52, UBE2E1, UGDH, UQCR11, USP32P2, UTP18, VAT1, VKORC1, VPS28, WWP1, XBP1, XPOT, YARS1, YIF1A, ZDHHC7, ZFAND1, ZFP36L2, ZNF12, ZNF706

Down-regulated or lower (304):
H2BC5, MAPK6, PRDX6, TOB1, TUBA1A, CDK2AP1, ITPRID2, AURKB, CKAP5, NPY1R, PPP1CC, HSP90AB1, MDH1, APPBP2, CDH1, GTF2IP1, CCNB1, HMGN3, PRDX3, HMGN2, PPM1D, H2AC6, COX7A2, CFL1, RBBP4,
KIF14, ISOC1, SYT1, RPL9, H2BC21, HNRNPL, TUBB4B, ATP5F1B, SELENOT, C6orf62, SLC38A2, UBR7, ID1, PPIA, TUBB, WDR26, MTHFD1, ZWINT, NBPF14, H3-3B, DCP2, PPP3CA, ARL6IP1, CKAP2, RPLP0P6,
PSMA7, NUSAP1, GPER1, GAPDH, DLGAP5, CCNB2, PRKAR1A, PKM, PTGES3, RBM4, H2BC6, TUBD1, RAB8A, SNX10, FANCI, PSMC1, PPP1R3C, TRIM37, RPA3, STMN1, NCAPD2, MATR3, TMED2, RPS24, G6PD,
PSMD14, PEG10, SPTSSA, TPX2, CENPU, DKK1, MELK, CD9, TMX1, H2BC7, LGALS1, SLC25A5, LOC100129361, TMBIM6, HNRNPA1P10, PSMC5, PPIC, NUTF2, PSMA3, TRA2B, TRIP12, CTNNB1, HNRNPA2B1, UBC, YBX1,
CEP15, UBE2S, PRDX1, CRYBG1, CHCHD2, RTN3, RAD21, RPL4, TSPAN13, KPNA2, BSG, KIF4A, ABCA12, XRCC6, TUBA1C, KYNU, HNRNPC, PSMB3, PDCD4, CDC20, H2AZ1, PGAM1, PDIA3, CAPZA2, EIF2S3,
SLC35E2B, NDUFV2, CANX, RETSAT, ARPC5, TMT1A, TOP2A, ASPM, FTH1P5, SUMO2, TRMT5, CDKN3, NCAPG2, PFN1, BCLAF1, B2M, TYMS, RRM1, BRIP1, GINS2, XPO1, IDH1, DHX15, AURKA, CDC42SE1,
UBB, FOXM1, TFAP2C, H2BC12, GET1, DNMT1, STT3A, PCNA, PSMD6, YWHAQ, UBE4A, DNAJA1, CTCFL, ACTR2, DLD, PBK, CDKN1B, EIF4G2, GNAS, PRC1, ATP5F1A, NEK7, ATP6V1A, SEM1, GINS1,
SERINC5, RBM3, NBPF15, PRR11, NCOA3, ECT2, HMGB2, RPN1, CNOT1, PHGDH, USP32, PDIA4, RRM2, CCNA2, PSME2, MORF4L2, HMMR, LMNB1, MKNK2, HMGB1, HSP90B1, DDIT4, HNRNPA1L2, NUP107, CKS1B,
SOD1, RPN2, COX8A, ZMYND8, ATAD2, ALDOA, UBE2C, VBP1, KIF20A, SRSF3, RBM47, PNRC2, MAD2L1, HSPB1, NQO1, PPIB, SFPQ, DBI, TRPS1, PGK1, CKS2, CSE1L, PSMA1, TSC22D1, ID3,
RPLP0, EEF1G, BUB3, ZC3H4, SRSF1, H2BC8, ARL6IP5, RFX5, SLC39A6, RAD51C, TUBA1B, SLC25A3, TMEM135, NDC80, GPI, PIK3R3, IDI1, PCLAF, ASS1, MIF, HJURP, YWHAZ, HMGN1, RACGAP1, COXFA4,
SELENBP1, AP1G1, GHITM, H4C3, LXN, SMC4, DEK, ARPC1A, H2BC12L, TSPYL1, SSR4, RPS2, RPSA, PSMA6, CCNG2, HSPA8, SETP4, OAZ1, RPL13AP6, BCAS2, NBPF10, RHOB, SEC31B, SCD, CSDE1,
CLTC, TMPO, FOXA1, INSIG1, PARPBP, BUB1B, PMP22, CIRBP, NPTN, ZNF638, H2BC10, PTTG1, COX6A1, MGP, FDFT1, PSMB4, UQCRQ, TMEM106C, CEP55, TXN, CDK1, CALM2, CAPZA1, FTH1, HSPH1,
PSMA4, ZC3H11A, COX6C, STOM

Study: GSE7561
